Organism: Homo sapiens
Source: Harmonizome dataset GEO Signatures of Differentially Expressed Genes for Viral Infections
Set type: virus perturbation
Association: gene-virus associations by differential expression of gene following viral infection
Measurement: gene expression by microarray

Increased expression (300):
SLC11A2, MRPS15, METTL23, MFSD6L, WHAMM, BRD8, NAA16, NUP88, TRMT1, CARINH, HES1, ENOSF1, AK2, TYW1, FOS, ZCCHC8, HNRNPH3, RC3H2, ZNF2, HLA-DQB2, EXOC8, ZNF419, LOC93622, PEX14, ICAM3,
EMC7, ALG11, AP1G1, PIGL, AKAP8, DDX55, ZNF555, IL15RA, HSCB, SAMD12, ZNF433, TFEB, SLC25A32, LOC643406, TTC17, GTPBP10, UBE2D3, TLR3, RIPK2, GPBP1, MET, ZNF707, EGR1, TBCC, MAPK1IP1L,
C11ORF48, ZNF250, ZNF45, CCNK, INO80, ELOA, FBXO28, KLHL23, SAP30BP, TRA2B, MPPE1, PSMA1, SKIDA1, PISD, NDUFA9, MRPL58, RNF217, SRSF7, ZFAND6, CHMP4C, EXOSC8, ZNF222, DDX28, MUS81, FMR1,
LAT, CAPN3, BTN2A1, RIOX1, NMT1, PCDH9, MTMR3, FDPS, NUP205, ZNF200, MIS12, RDH11, POLG2, SMPD4, PLXNA1, DDX39A, PBX2, BAZ1A, PFKFB4, ZNF281, CCT6A2P, MAGT1, EPS8L2, GAL3ST1, JMJD6,
RBM28, SCAMP4, RNF114, FAM135A, CCNL2, PPAN, FAF2, SHLD2, TXLNG, PHAF1, EEF1AKMT2, NIF3L1, XAF1, ZNF442, ZMYM5, ACTR5, AFG3L1P, ASH1L-AS1, TNFRSF25, HDAC4, ADAR, PABPC1L, TNPO2, USP6NL, ERVH-4,
PTPN2, GGA3, TLR1, CEP70, RAB8A, SMCHD1, SETD6, YJU2B, POLR2H, GPCPD1, CNPY2, COPS2, BRIX1, BRWD3, LUC7L, LOXL3, MOSMO, WAPL, COG3, MRPS18C, LYG1, ZXDC, PSME1, TOR4A, SLC25A51,
PSME3IP1, SLMAP, RAB9BP1, DOK3, RPS6KC1, ZNF143, MEX3C, GCA, MPI, CPT1B, PRKCA, RGPD5, UBA2, CHTOP, BTN3A3, SYNRG, CHEK2, RAB43, TPI1, FBXW11, ZNHIT6, MRPL13, ACAT2, RAB5IF, FUOM,
TRIM34, SMYD4, UPF3A, NDUFAF7, ABCC3, SNHG12, EME2, NUP93, CRYBB2, VAMP8, MICB, RECQL5, QRSL1, INPP5A, HEXIM1, ZNF562, KLHL15, DUSP1, TEX10, TUT7, NHP2, RNF216, OAS1, SPDYE2, PTP4A2,
ARMC5, SPPL2A, TMEM97, RYBP, KRT19, RDM1, ZNF202, NSUN4, CXCL16, RBM19, BARD1, BCL10, DHX36, YTHDF2, EXOC7, EIF2B3, ADAM28, MTF2, FADS2, ZIK1, SNX1, COMMD1, FRYL, SP100, MRPL22,
PSME2, ATAD3B, GSDMB, NEIL1, SP110, GFOD3P, FNDC3A, KIAA1652, DGKD, FXYD6, SUZ12, UTP4, CTU1, SELENOF, MUC15, DNAJB14, XPNPEP1, CDC37, PSPC1, FAM209A, NRG2, TSLP, URB2, SAMD8, ZNF701,
TRIM22, LIPT1, PSMG2, RPUSD3, NXT1, ZNF8, MT1E, CWC25, KBTBD2, TWNK, SMG1, SYNJ1, NOLC1, OGA, FLJ42627, POLR3C, TBC1D3F, SETX, CHD7, ZNF75D, CRAMP1, LMO7, RHEB, SNU13, ARMH3,
NSUN5P2, SAMD10, STYK1, RBBP6, NHLRC3, TMEM39B, LARP7, PARP14, PSMD13, ANAPC10, CDYL, B4GALT5, H1-3, SNW1, ZNF620, EPC1, GGH, SMG1P1, GBP3, MYO19, GATC, SLX4, EMG1, MTG1, HDAC7

Decreased expression (300):
LOC642852, HSPG2, OSBPL6, KLHL3, FAM168B, DNAJC3-DT, BORCS6, F12, AKAP6, CERS6, LOC727916, NBAS, ATR, CMTM4, TPST2, WBP1, AKR7A3, ZDHHC24, DCTN2, ACYP2, KTN1, PRSS12, CCDC91, CCT4, TFPT,
DNAJC25, CREBL2, PCDHB14, LOC100132167, MOB1A, EIF1, PIR, NEBL, PIGT, RPF2, DYM, DFFA, IFT38, PRAF2, FANCF, ZNF664, TCEANC2, MIMS2, IQGAP1, CDC16, RAB18, PMM1, PEX7, GLB1, MTPN,
RTN4, UBE2W, REXO2, RHOQ, CAST, TMEM134, DCTN3, YWHAE, SLC4A7, ENTPD4, DEXI, COPZ1, TSEN34, PPP2R5D, ZNF605, ARHGEF28, SNX3, SORT1, PARD6G, GABARAP, TAX1BP1, NAAA, EVI5, ERI3, ASB9,
SNX13, MTMR2, PBX3, KIFAP3, GSTA2, ATP6AP1L, CCDC28A, XPNPEP3, TMEM33, ZNF436-AS1, DRC8, ZPBP, KLHL21, GGCT, BPHL, GLYAT, STUB1, SPTAN1, CERT1, RBIS, ARL8B, CFL1P1, EXOC4, MAP7D2, RTL6,
THOC3, SIVA1, PGPEP1, TMEM218, HBP1, EI24, CANX, MPDZ, LDAF1, STRADA, MZT2B, VWA5A, CHCHD6, YWHAB, EXD2, SERINC3, CCDC43, SNAP29, PFN2, GOLPH3L, PPP1R7, BACE2, TAX1BP3, GUF1, GCNT1,
CTSB, PCM1, FTL, KLHL27, VDAC1, ARHGAP1, EPOP, STOX2, COMMD7, PDXP, ABHD2, LHPP, TAF11, CDNF, UACA, IGSF3, SMURF2, NDRG1, AKR7A2P1, CECR7, PSD3, YIF1A, DIDO1, ZFP90, LEPROTL1,
RPS6KA5, METTL26, HLA-DPB1, CLTA, FLVCR1, ZCWPW1, HSD11B1L, COL21A1, CALU, PACS2, SLC30A9, BNIP3, SLC27A2, GLG1, MBOAT2, MRPL43, WIPI2, VPS37C, NAP1L4, GATD1, CXADR, C12orf56, PRDX5, TOB2, PDCD6IP,
C11orf52, ACVR1, CCDC92, CLTC, KCNJ2, GAPDH, IDH1-AS1, GFER, COG6, OR7E156P, PERP, PTGR2, SIAE, UBXN7, CUL5, LOC100506990, LOC100133050, ATXN10, CD8A, BCAS3, TMEM9, CTSA, HABP4, VPS4B, MBNL2,
CBX1, CAPNS2, NAT1, ARHGAP42, TBCB, SUMF1, KBTBD4, TMEM183BP, NDFIP2, PAIP2B, WDR1, SLC25A38, PECR, ATXN7L3B, TMEM121, PPP2R5E, ABCB10, LRRC18, DHRS4-AS1, RRAGA, RNF11, NUDT7, TSTD1, PIGP, METTL9,
CRNDE, NUDT14, PPT2, RBM15B, NOL9, BTBD8, HEY2, PSKH1, WWOX, HCP5B, CEP63, MAGED1, IFT25, MRNIP, FLJ21408, ADIPOR1, SGK3, GCLM, PLA2G12A, ATXN1, FLJ31356, LNPK, ELP1, PTCRA, LRFN4,
DNM2, YPEL5, PRMT2, TCTN3, B4GALT7, GOT2, SUSD5, SPECC1, NT5DC2, KIAA1191, NUP37, DDX19A, CLOCK, H3-3A, TPGS2, MRE11, TLN1, LRRC37BP1, ZNF264, CTNND1, LCE5A, AMD1, KIAA2013, GALNT11, ARHGEF9,
OPN1MW, ANO10, MRPL41, POLR1E, PHTF2, RASL11A, MRPL53, TBCEL, GHITM, PRPS1, RAB6C, MYL2, PARN, DSTN, C19orf25, TMEM14B, UBTD1, CCDC25, MLH1, BANF1, BAD, AGTPBP1, TM9SF2, COA3, PAWR

Gene set: SARS-CoV_72Hour_23935999_GSE47962
Study: GSE47962
Link: http://www.ncbi.nlm.nih.gov/geo/query/acc.cgi?acc=GSE47962
